Organism: Mus musculus
Source: Enrichr library SysMyo Muscle Gene Sets
Set type: genes differentially expressed in disease samples or models against controls
Resource: http://sys-myo.rhcloud.com/

Up-regulated or higher (175):
4930507D05Rik, 4932441J04Rik, 4933421A08Rik, A630072M18Rik, Abca8a, Ace, Ache, Actn4, Adamtsl2, Ahnak2, Aldh1a1, Aplp1, Aqp8, Arhgap11a, Arhgap6, Arhgdig, Armcx2, Asl, B3gnt9, Bace2, Bcat2, Bgn, Bicc1, C1ql2, C1qtnf2,
C1qtnf4, Camk2n2, Casp12, Ccdc149, Ccdc80, Cd1d1, Cep83, Ces2e, Ces2g, Cgref1, Chrnb1, Ckap4, Clec11a, Col15a1, Col1a1, Col1a2, Col4a4, Comp, Creb3l2, Crlf1, Ctdspl, Cxcr2, Dcn, Ddx3y, Diras2,
Dmrta2, Dnm3os, Dtx1, Ecrg4, Efhd1, Eno2, Fam114a1, Fbn1, Fbxl21, Fgf18, Fhl1, Foxp2, Fstl1, Fxyd6, Gls2, Gm12688, Gm13889, Gm16316, Gm9899, Gng13, Gpm6b, Gpr62, Gulp1, Hamp2, Hectd2os,
Hspa2, Dap, Id4, Ift122, Igfbp6, Igfbp7, Ina, Ino80c, Itga8, Itgbl1, Itih5, Kctd15, Klf5, Lamb3, Lamc1, LHFP, Lin7b, Lman1l, Loxl2, Lpar1, Lrp11, Lrrk1, Lrrn2, Ltbp2, Mboat7,
Mfap4, Mir100hg, Mmp23, Mos, Msrb1, Mxra7, Nid2, Nkd2, Arc, Nrgn, Olfml1, Omd, Or55b4, P2rx5, Pacsin1, Pafah1b3, Pax1, Pcdh9, Pcolce2, Pde3b, Pdgfc, Pdlim2, Pea15a, Phlda3, Pla1a,
Plekha6, Plxdc1, Pmepa1, Rbp4, Postn, Prcd, Prelp, Prkca, Procr, Cap1, Ptgis, Ptpmt1, Pycr1, Qpct, Rbp1, Rnf208, Rpp25, Rps6ka1, Rtkn, S100a6, Scn1b, Selenom, Sema3b, Serpine2, Serpinf1,
Sfrp1, Sfrp2, Shc4, Shd, Shisa4, Slc2a3, Slc38a1, Sparc, Ss18l1, Sult4a1, Svep1, Tbc1d2b, Tert, Tgfb3, Tgfbi, Thbs4, Tmem179, Tril, Trim2, Ttll11, Ufsp1, Vgll3, Vwa1, Ybx2, Zfp536

Gene list: MGS1297 Murine heart left ventricle CD1 congestive heart failure model v WT GSE17478
Study: GSE17478
